CPC012 PC3 6H-ossk 647368-10.0
Homo sapiens, Enrichr library LINCS L1000 Chem Pert

Set type: genes differentially expressed after treatment with a drug or compound
Resource: https://clue.io/

Up-regulated or higher (70):
DYSF, ELF5, ATP4B, RFX1, KIF18B, CEP104, IPO7, FOXC2, ATP5MJ, OR10J1, TAF1A, PHGDH, SLC3A2, ADCY2, ACKR4, SLC29A1, REEP4, ODR4, ECEL1, ITGB3, RFPL2, TMEM97, GATD3, CLEC16A, PLSCR2,
RAD50, ITIH4, SIKE1, HSP90B1, TGFB3, SPINK2, RREB1, PLXDC1, PRCP, APOE, IGHM, DICER1, PLXNA1, RPA1, C11orf71, PTK2B, RGS5, ERC2, C1orf116, SLC38A6, CTDP1, C5, SOX11, SLC22A1, CDK10,
ADH5, CCND2, MSX1, EDA2R, NPEPL1, SLC30A10, ATXN2L, PKLR, SSTR3, P4HA2, ZNF586, ANO2, RPL18, CD47, GDI2, HRC, PPP1R14B, NSMAF, IGFBP1, APOA1

Down-regulated or lower (25):
AMACR AMIGO2 APRT ARMH3 ASAP2 ASB4 ATP6V0E1 BECN1 BHLHE40 BTN2A1 CBX8 CCDC81 CPOX ENOPH1 HS3ST1 KNG1 KRTAP1-1 KXD1 LPGAT1 MVB12B NALF2 NRP1 SESN1 SH3BP5 TMEM109
